Organism: Homo sapiens
Source: BioGRID ORCS
Library: Human CRISPR Library v.1.1 (CRISPRn, knockout, Cas9)
Format: Pool, negative selection
Genes scored: 17995
Analysis: BAGEL
Hit criterion: Score.1 (Bayes Factor) > 0.0
Study: Behan FM (2019), PMID 30971826

Hits (791):
RGPD6, H2BC7, UBL5, NDUFC2-KCTD14, PSMB4, PSMD3, RAN, PSMA6, RPA1, SMU1, SAP30BP, RBM39, SNRPA1, KIF11, SARS1, CDC27, HNRNPK, RPS28, SNU13, CDC42, PSMB6, PCNA, POLR2B, SNRPD1, DARS1,
H2BC3, KIN, PLK1, POLR3A, H2BC9, H2BC15, POLR2A, KRTAP5-7, PRELID3B, EIF4A3, SNRPD3, PSMA2, XAB2, SCFD1, PUF60, HINFP, NUDT21, CCT4, RPS11, PPP1R7, EFTUD2, TICRR, PRPF38A, CRNKL1, RPA3,
VCP, ATP6V0C, RPS21, YJU2, SRSF3, ISCU, RPS20, CCT6A, PFDN6, POLR3B, CSE1L, RPL18A, INTS4, LCE1E, PSMC5, ECD, NCBP2, LSM5, RRM2, TANGO6, RPS23, RPS19, SMG6, ALDOA, CHMP2A,
FBXO5, THOC2, PSMA1, RPAP1, SNRPE, RPS7, PSMD12, SF1, KPNB1, RHEB, RPS8, KAT8, COPZ1, SF3B5, GMNN, SLU7, GINS1, SRSF2, RBBP6, IGBP1, PSMD6, NARS1, RPS25, GTF2B, NOP58,
COX19, PGGT1B, PAFAH1B1, NUP98, PSMB5, POLR2D, RPS3, SMG1, SF3B3, CARS1, POLR2C, PHF5A, RARS1, PRPF19, RPL34, PPIL2, NKAP, NXF1, IPO11, RRM1, DTYMK, RPL6, RPL30, PRPF31, PSMA7,
INTS8, DDX18, NUP133, FAM220A, VPS28, ZNG1C, SDE2, DEFB103A, ARIH1, RPS15A, CCNB1, PPP3CB, ATL2, UBE2I, SNRPF, COPS5, RPL10A, CHAF1B, CDC123, HMGCS1, MTBP, POLR2E, MAD2L1, PHAX, POLD1,
SPC25, YARS1, BANF1, VDAC2, CTDP1, ACTL6A, SYVN1, COPA, TARDBP, NSF, PHB1, IPO13, RTF2, OPA1, ORC6, NUP160, SF3A3, TCP1, QARS1, ARCN1, COCH, RPS15, CWC22, PSMD11, SPTLC1,
CDK1, CHAF1A, RPL15, INTS9, BARD1, RAD51, CDC6, RBM14, CLTC, PSMB3, CIAO3, CACNG3, RNF113A, MCL1, PAM16, RAC1, AURKA, NUP50, ATP6V0D1, NDC80, RPS12, PMF1-BGLAP, UBA1, RPS6, NUTF2,
RPL13, CCNK, PSMD1, PSMD14, COPB2, CDT1, CDC73, ALG11, MAT2A, EXOSC9, PPP1R12A, MAP1LC3B, UPF2, PSMC6, RPL35, ALYREF, FAM133A, SOD1, NAPG, FKBP1A, EIF2S3, CENPI, MTOR, USP39, PSMA5,
ATP5MJ, TIMM23, INTS11, MZT1, RBM17, PTTG1, RPS5, UBB, EMC1, RPL21, FBXW11, NDUFB3, TUBG1, RPS14, SRSF7, FERRY3, MED31, RPL12, UFD1, LCE1A, MAP2K4, URI1, SF3B6, PPP1CB, CHD4,
SNRPB2, CCT8, CDC7, LSM7, PHGR1, CRKL, POLR2F, PRPF8, H2AC16, COPE, SRP19, UTP11, POLA2, RPS13, NDUFA11, RPAP2, RBM8A, SYCP1, SMC4, DTL, PCYT1A, POLR2L, RPS16, PRKAG1, LAMTOR3,
CDC5L, MRPS5, TNPO3, RPL3, LARS1, BOLA3, MMS22L, SNUPN, UBE2D2, DBF4, NUP93, SPC24, RPL4, HNRNPC, POLR2G, RPS29, GABPA, WDR33, CHEK1, PSMC1, RPAP3, RNPS1, TONSL, BCCIP, MAD2L2,
PSMB7, EIF3I, ADSS2, RPS18, CENPC, MCPH1, TOMM22, METAP1, SSX2, U2AF2, RPL36, TTK, CDC45, TCEAL7, DYNC1I2, POP4, EEF1A1, AFG1L, INO80, SLIRP-OT1, H3C13, FAM86B1, PSMB1, IK, MAGOH,
ERH, GPKOW, 9142, HAUS3, VIRMA, EIF4E, SNRPD2, CACTIN, BTAF1, ABCB7, H2AC14, HTATSF1, KARS1, RBM25, GTF2E2, FAM133B, AURKB, MRE11, EIF2B4, XPO1, TRAPPC3, SELENOK, AK6, RNF24, ISY1,
TPR, POLE, CKAP5, PRPF4, ELP2, DDB1, DHX8, DUT, AFG3L2, IQCB1, SNAPC1, USPL1, SEC61A1, SRSF1, WARS1, PCBP2, UPF1, SETD5, WDR1, UBE2L3, ITGAV, MED4, PSMB2, GPALPP1, ZBTB17,
NAPA, RSL1D1, RBM22, DHX9, DHFR, CLSPN, IARS1, RPL11, MIX23, POLR2H, RBMXL1, LMO7DN, SKIC8, BCL2L2-PABPN1, CFAP298, FARSB, USP7, AQR, XRCC6, DSN1, ZMYM1, MFN2, NDUFB10, DNAJA3, PRAMEF10,
SF3B1, DNAJB6, RPS27A, IDI1, RAD21, ATP6V1E1, NRF1, HSPA8, RFC4, PCNP, CIAO1, BCL2L1, HSPA5, RAMAC, RANBP2, SSB, TPX2, STX5, NUP214, MASTL, GPN2, IFNA4, DDX47, WEE1, GKAP1,
KRTAP5-6, SAFB, CDC25A, CDC16, UBE2V1, RAD17, NR6A1, RCOR1, HCFC1, DHFR2, ERCC3, CMA1, ACAP2, H2BC4, POMP, ARF4, CINP, ARL1, RAPGEF6, CDC20, UBE2H, H2BC6, PSG2, COPB1, SKP2,
AARS1, SNRNP70, TARS1, NCAPD2, DEFB125, PYROXD1, DHX16, SMC5, RPL23, LUC7L2, TOMM20, DENR, ENAH, DAZL, MORN2, NUP155, TAS2R46, UTP15, MCM3AP, PSMC4, NUP62, RALGPS1, EXOSC3, UROD, ELMOD1,
RPS24, RAD51C, MSL1, NPM1, LYRM4, NRDC, PMPCA, DYNLL1, MLST8, ICE2, VARS1, MRPL34, SOCS5, SNAPC2, ELL, PTPN11, GABPB1, ZBTB35, SF3A1, COPS8, SEC61G, SF3B2, EIF3G, DTWD1, KIAA1143,
RAD1, LCN8, ZNF593, NAP1L1, SART3, POLD3, RPL7L1, NUP85, U2SURP, COPS2, DAP, HMGN4, PPP1R2, ZNF212, NOL10, RPL14, PARL, NAA15, NUP42, TXNL4A, U2AF1, ATP2A2, RPL29, ACTR10, ALKBH4,
NAA10, TFAP2C, PANK1, RPL32, CCDC174, CHCHD4, RGS13, RPF2, USP5, SPIC, RANGAP1, RPS9, POM121C, SUGT1, OGT, RRN3, YKT6, POLR1B, MRPL48, ODF1, GTF2E1, ANAPC4, EIF2B2, PHB2, EML4,
MED28, SNW1, NEK5, NDUFAF1, DENND1C, MED11, UBE2N, TRAPPC8, SDAD1, MRPL11, TOPBP1, MCM2, PSMA3, PRELID1, LIN52, RPL22, SLC9B1, SNAPC4, LUC7L3, MAPKAP1, MRPL23, GSPT1, LEKR1, EEF1B2, SNAPC3,
CCT5, BAG4, CHMP4B, TRAPPC2, SBNO1, CLP1, SMG7, SGCD, RBBP5, MCMDC2, STXBP3, DEFB129, LRRC28, SNRPG, RACGAP1, CHMP3, KRTAP5-11, TUT1, ZNF267, EEF2, PPP6R3, WDR43, UXT, SSU72, SLC35B1,
DHDDS, H2AC6, TMEM184C, HSBP1L1, SLC25A33, KRTAP5-10, NCK1, CDK2, EIF2S2, ALG13, PCBP1, APIP, CNBP, FAM32A, MRPS11, NCKAP5L, FAU, ARPC4, USP46, ME1, DDX56, TSLIG1, CLXN, MRPS14, NPAT,
RPS2, CNOT7, CTR9, DDX50, HIKESHI, ZNHIT2, UQCR11, TCEAL1, AHCTF1, TAS2R39, ATL1, SUPT16H, BUD31, ZNF431, RRP15, CDK7, ACO2, ERLN, PSME3, KNL1, HSPE1, EIF3B, PPP1R15B, WARS2, ARL14EPL,
GNL3, NANP, EXTL2, COPS6, TMEFF2, ZNF69, ZNF780A, PSMC3, MGAT4A, RPL38, SENP6, DHODH, COPS4, UGT1A5, NDUFB9, MPPE1, SKA1, PFDN1, DDX41, ZNG1A, CCT3, NOA1, CENATAC, EXOSC7, FNTA,
CDK12, UBR4, SPTLC2, NMI, PSMC2, RBBP8, SMG5, KANSL2, NMT1, YWHAE, HSP90B1, HAPSTR1, RNF168, GPR22, LONP1, SURF6, GINS4, ZNF222, TIPIN, EWSR1, NUP153, ARHGAP11A, PHF8, PLA2G7, THAP1,
RPL26, ESF1, UCHL5, MFAP1, CCNB2, NUBP1, H2AC15, VGLL3, RWDD4, CYP3A43, WDR3, DERL1, VCL, LRRC37B, MITD1, RPL35A, CIMAP3, DKC1, PTPN1, NFS1, ZNF443, KPNA4, SCD, BRS3, ELOC,
VN1R1, DIS3L2, NUP88, SLC25A40, TUBB, EIF5, CHMP6, ZNF501, ANAPC5, EXOSC1, SCAF1, AKR1C2, ATP6V1G1, TTI1, FCER1A, ARAP2, RSL24D1, MAPK8, RAB11A, ELF2, CRTAM, RUVBL1, FEZ1, ZNF782, RPL7,
THOC1, TBK1, MBD3L3, KRTAP9-2, UQCRFS1, KRT1, DAP3, USP37, ATP6V1F, KCTD9, POLR1F, POLD2, OLA1, DNM2, ATP5F1C, POTEM, SMIM20, H2BC13, SMC3, YBX1, PCID2, CFAP47, ZNF354A, ZNF484, NME2,
PSMD13, CETN2, NAA38, PGM2L1, GARS1, RTEL1, PI4KA, ERVV-2, AMY2B, GALK2, EXOSC6, COX7B, MCM5, MIPOL1, POLR3K, RUVBL2

Screen: Cell-essential genes in SCH
Genes with a Scaled Bayesian Factor (BF) greater than 0 were identified as fitness genes (hits) for this cell line in this CRISPR screen. The modified BAGEL analysis computed gene-level BFs by the sgRNAs by averaging them instead of summing them. A 5% FDR threshold was used.
Cells: SCH (Cancer Cell Line)
Setup: Timecourse, 14 Days
Phenotype: cell proliferation
